Organism: Homo sapiens
Source: Enrichr library RummaGEO DrugPerturbations 2025
Set type: genes differentially expressed after treatment with a drug or compound
Resource: https://rummageo.com/

Up-regulated or higher (736):
STAMBP, SPSB4, PCDHGB1, FOXA2, ZNF718, RND2, TENM2, SMARCB1, EEF1G, NLRP2B, XRCC5, SNRPA, PCDHA6, PHGDH, HRH3, RPL35A, PPIL1, ZNF503, WARS1, PCBP1, DPPA2, COLEC12, HOXD1, ZNF823, RPTOR,
HES6, MRPL3, SF3A3, PSMC1, TMEM258, POPDC3, MPND, IFT52, AK1, ZFHX3, CALCRL, SDC1, HINT2, TRABD2B, PPP1R14C, ZNG1E, AGAP9, MAPK10, SLC25A24, GABPB1, WDR48, CNOT9, AP3M1, STARD5, RPS15,
EVX2, RPL35, PSMB3, C11orf71, MRPL21, TET1, MTLN, S1PR2, MSANTD4, RPS10, UNKL, SNX30, GREB1, RFT1, SOX13, TFAP2B, ZNF703, PIR, CLEC11A, JAM2, DNAJC8, PCDHA11, GSX1, GSTM1, HOXC6,
RAB41, SNRNP40, SNCG, ZBTB16, HDGF, ASNS, CDKN2AIP, PHACTR3, PCDHA10, ECE1, MGST1, PELI1, TMEM255A, HOXA3, UQCC2, NR2F2, CDC20, SSBP3, EIF5, RPS26, RPL18, HS3ST3A1, DCAF5, BARHL1, ANGPT1,
VAX2, CHN1, SOST, SSUH2, TOX, HMOX1, H2AC25, MED8, C12orf57, GNL2, SLC30A3, BUD13, FOXB1, FOXA1, DCAF15, INSYN2B, HOXA2, RND3, DCP1A, PKIB, ONECUT3, EPHA3, NOTCH4, AKAP6, COL14A1,
ANXA2R, DCBLD2, EIF3F, PLEKHA6, MAP2K7, PAPPA, EIF1B, TCEA1, RAN, HOXC4, ADRM1, RPS13, CTTNBP2NL, IMPDH2, ALKBH3, RPL5, SETMAR, RPS27, KRABD5, VANGL2, UBA52, PCDH8, CLYBL, FOXP4, RPL21,
CITED2, AKAP12, NAALAD2, TUBA1C, ZSCAN16, C1QL4, RPS23, ZKSCAN7, RPL6, RPL27A, TMEM200C, NGDN, YARS1, PDCD5, KAT5, PFDN4, TNFSF9, PDPN, TRIM4, POU2F2, EPHA7, NUDT16, CNOT12, LRRC8D, USP39,
NNMT, PAX3, ZFHX4, CNTNAP3B, CILK1, PLCH1, PRMT1, UGCG, LCP2, MORF4L1, RPL23A, RFC4, METRN, SVBP, EMD, PRPF4, CDH18, RARB, PAIP2, ALYREF, H2BC4, SESN2, CREB3L4, MYO1B, PLXNA2,
C19orf73, MECOM, DHFR, NSMCE1, IRX2, CDC25A, EPHB3, PPIL3, UBALD2, DERPC, SMIM7, THUMPD3, MEIS1, RHOF, NCAM2, ABCG2, GAPDH, SPOCK3, RPL29, FAM216A, TSHZ1, POLR1H, FZD10, WDR70, TMCC3,
NRTN, KIRREL2, HIKESHI, VAV3, RIMBP3C, LSM7, BNC2, TIGD3, RACK1, EDNRB, PHB2, FAHD1, BTF3L4, GDI2, RNF150, BOD1, CRABP1, PSMA4, UBE2S, RPL15, SYCE1, HOXB4, ZDHHC4, CLRN2, TENM3,
DPF2, SLC7A3, HDAC2, ZBTB39, HSD17B7, LSM6, MAP3K13, ST8SIA3, ALPL, PLPP7, ATF7IP, ABCC8, SORCS3, PIGU, TCEAL7, RPL30, POU3F4, CALHM5, LSM2, SPRY3, REPS1, RPS16, INTS4, ZBTB12, AMH,
HOXD3, MMAB, SLC6A5, FIGNL2, KNSTRN, C5orf63, CD9, HAUS8, SAE1, KPNA2, RPS5, ITGB7, RSPH6A, TRMT61B, CHCHD3, RPLP0, ULBP2, MYOM1, EPB41, LRP2, KDM4D, ZFP36L1, DUSP12, TCOF1, LIN28A,
CHST15, CXXC5, AGBL4, PRDM13, SSR3, MAP1LC3C, CMSS1, TCEAL5, REM2, ATIC, PSMD4, ONECUT2, NUP62, IGDCC3, PCDHGB7, CCT7, RPL27, AKNAD1, PFDN1, CD70, BTN3A3, WNT1, HS3ST6, ZMYND8, CXCR4,
TRH, HOXD4, STAT4, COMT, COTL1, ADAMTS16, ZNF646, STX8, NHLRC1, GREB1L, MINAR2, KCNK10, ZNF689, EFNA5, LDHA, WNT10B, CFAP20, PHYH, DPYD, TRAPPC4, TLE3, EIF3G, FN1, NKX2-2, PGRMC1,
SYT3, PRDM6, HNRNPC, RPL39, NTAQ1, AFAP1, PLEKHA8, ABT1, CCDC167, GNG11, XRRA1, TPTEP2-CSNK1E, NRG1, YJU2, PCDHGB4, IRX5, GBX2, KMT5A, GZF1, CCT8, GFRA1, COL23A1, LRRC4B, ILF2, MUTYH,
TRIM71, LSM10, PRDM12, LUZP2, KLHL13, LMNB2, JDP2, PTF1A, TUNAR, CNTN6, BAZ2B, SFRP2, EFNB3, SNAPIN, TKTL1, GAD2, TSEN15, EIF4EBP1, NCAPD3, RTRAF, CUEDC2, DET1, MRPL51, ETV6, SNRPD2,
ARID3B, PHF5A, H1-0, TMLHE, EFCC1, SRFBP1, BRIP1, HOXC5, PYHIN1, DDX39A, DTYMK, ADAMTS20, CSDE1, SPINDOC, HOXB2, CEMIP2, C19orf81, VAT1, KCNIP4, XRCC1, SHOX2, MED28, PBX2, PDLIM3, SDHAF1,
LARGE1, VCX, SUPT20H, HSD17B11, MED30, C1orf35, VIT, SERINC2, SELENOH, CD163L1, NSUN5, GSX2, WNT9B, PHOX2B, SHKBP1, CDKN1B, RNF5, RIPOR3, MRPL48, VPS37B, P2RX3, LMCD1, TXNRD2, ATF4, PSAT1,
SARS1, NSA2, SPATS1, EBF1, ARL6IP4, POU6F2, TEDC2, ZNF738, BCL7C, NUDT2, TYW2, ERV3-1, ADAT1, CBX1, UPP1, MSANTD3-TMEFF1, TYW3, APBB2, CHMP1B, SERPINB8, WNT3, HOXB3, IRX1, PCK2, TBC1D3L,
C5orf22, LRWD1, XRCC6, WNT4, PTTG1, SMDT1, UBLCP1, POLR2K, XTBD1, SNRPC, CRYZ, GDF11, MAPK6, UXT, CXXC4, ATP6V1B1, IGBP1, CD24, JOSD2, DRD2, TSHZ3, GTF2H2, HEYL, SKOR1, DDIT3,
POU4F2, UBE2E3, SALL2, MLLT3, RWDD2B, UBE2C, RNF2, NALF2, NEFM, GRIN2A, GYPC, FLT4, LTAP1, DNAJC22, SHMT2, SEPTIN6, HS3ST2, ZNF117, PAX2, KLHL6, CCR7, LZTS2, GABRR1, SEMA3D, SUMO2,
ATF3, PSMB1, CAPRIN1, RPL23, NR2F6, PSMA2, FRG1, KIF22, SF3B6, CWC15, SP9, HRC, MAGEF1, SPINK6, ALKBH7, IL13RA2, PHOX2A, MAB21L2, INHBE, ARHGAP45, ENPEP, TTI1, CDH2, SPAG9, TES,
PYCR1, CCDC169-SOHLH2, MRPL9, NMU, RBM4, DOK5, SSRP1, ASCL1, HNRNPH3, TXNL1, SPMIP4, SENP1, HAUS1, INAVA, ELP5, HOXB8, SLC67A1, DPPA4, IER5L, TXNDC12, NPPC, RHEBL1, ZDHHC22, PAK4, NRL,
RERG, IRX3, CBLN2, CEACAM21, C15orf61, RPS25, TATDN1, RPL37A, ZNF114, EIF2S2, RARA, HYAL4, MRI1, NCOA3, DNMT3B, SMUG1, LAMP5, SELENOK, RPL12, RPSA, CERK, RPL4, MYBPC1, SCRG1, SIRT1,
ADGRA2, DDX18, SMARCE1, ZCCHC9, C5orf58, HEXD, FNIP2, M6PR, RPL32, PIGC, PMEL, ASAH2, NOP53, JARID2, SHLD3, GJC3, RANBP1, HIC2, GPC3, VPS72, KCTD1, MTHFD2, RPS3, MACROH2A2, NEK9,
SNRPF, ST8SIA4, RSRC1, CXXC1, TRPC4, WSCD1, NGFR, GPR39, TARS1, SUGT1, HAX1, NCALD, STIP1, PALM2AKAP2, ONECUT1, DNAJA1, ASIC4, MED27, ARID5A, FKBP3, METTL18, DLL3, RPL38, PCDH18, NSFL1C,
HOXA1, NOSIP, CCDC117, MGME1, SACS, TPM4, ADO, SET, SYT2, ZNF608, MARCHF3, SAPCD2, PSMB2, ADAMTS8, LAMA1, OLA1, RPA3, LSM5, SLC32A1, LHX9, TPPP, CCT4, RPS11, FERD3L, CDKN1C,
H2BC21, POLE3, SLC39A1, ESM1, CALB1, TAFA4, ZNF280D, XPOT, SKIDA1, TTC6, RPS15A, POU3F2, TKT, COPG2, MID1IP1, DUS3L, LYPD1, GPR83, FIP1L1, THYN1, TMEM80, EIF2S3, DCXR, LBX1, LRIF1,
NUDT15, SKAP2, MARS1, TTR, KLLN, FKBP7, NABP2, MTMR2, RPS21, PSMD7, RSL24D1, RCAN2, ZNF511, GBX1, NEFL, CCDC85C, MDFI, RPS4X, GPANK1, LMX1B, TFAP2A, SLC35F4, JAM3, SMARCAL1, GRIA4,
PAX8, ZNF737, RPS29, ZSCAN9, RPSA2, SFR1, PHF21B, MAF1, RNF144A, PSMA7, AKAP3

Down-regulated or lower (1057):
ZBTB4, PSD4, FBLN5, PARVB, SFXN4, BTBD9, SPIRE1, GPR12, TGFB1, C4orf50, NDST2, SOX5, NFAT5, MMD2, GAB3, GAS7, CSAD, PTPN6, HLF, DENND1B, PCDH11Y, NDRG2, STAC, PSCA, THSD7B,
LAMC3, COL6A3, OLFM3, TNS2, DUSP2, SLC35D3, AHR, GGTLC3, NBPF20, SEC14L3, GFRAL, KIF12, CEP85L, SPAG4, ITGA7, PCDH20, DSEL, PRLHR, F3, CALB2, ADAMTS5, COL5A1, PEG3, SLC24A4, SULT1E1,
FKBP9, GNG5B, NCAN, NTF3, TC2N, ZNF311, TRPC6, WNK2, CLCN4, FOXG1, MGLL, TMC5, OCIAD2, SNAI2, IRF9, SLC25A23, BCL9L, STRA6, NIPSNAP3B, PODXL, TMPRSS13, NTS, SLC7A4, CDCP1, SLC16A7,
GABRG1, MPP2, EPOR, ECHDC2, GRK1, CYP11A1, OXSM, GALNTL6, NHLH2, SLC13A2, MYO3A, MATN3, PLOD3, NEIL1, AMT, IER5, LEKR1, STARD13, RSPO4, PCYT1A, CRAT, DCAF6, NNT, NPIPB11, RHOXF1,
TBX10, MARVELD1, PTPN3, ST6GALNAC6, NXPH4, NPIPB3, PROKR1, CSGALNACT1, SEZ6, PRR27, IFI27L1, NMRK1, TBC1D3G, CGN, HEY2, TGFBI, PTGDS, ANKRD28, NBEAL2, TBR1, TMOD1, C1orf87, PLEKHA2, ZNF502, ZNF208,
NWD1, ZXDA, HPS1, DBI, SHISA4, PRAP1, CLCC1, ALDH5A1, IGSF21, PGM1, GALR1, NBPF3, KCNIP3, ARHGAP31, RNF207, TTLL3, SAMHD1, MYO5B, SYT9, SERP2, PIEZO1, ARHGAP9, SLCO3A1, PEAR1, ELOVL7,
DAZL, REV3L, TRAF5, GALNT8, SLC4A10, BGN, TAF1L, GLT8D2, ALPK1, PLBD1, CHL1, CPT1C, SLC25A48, SLC25A27, SEC14L6, CTDSP2, GLRB, TMEM185A, PPARG, ZNF829, CSGALNACT2, PLP2, MRNIP, PTP4A3, FPGT-TNNI3K,
SLC2A10, VWDE, PHKG1, PM20D2, NBPF11, TGFB2, STC1, DRC11, PCDHAC2, TEX2, SLC26A7, SLC18B1, NAIP, ABCD2, HSPA1A, SULF2, C22orf23, ANO5, TPD52, RNF135, TACR3, CDH15, HR, ZNF229, OPCML,
OPHN1, FMNL1, NFAM1, BMP3, DNPEP, NR2E1, COL4A4, F8A1, MMP14, DIRAS3, ACCS, NOTCH2NLR, SLC1A3, PDGFB, ADPRH, SLC23A1, ATP6V1E2, CPNE6, CFAP298-TCP10L, ADCY9, RNF112, NEUROD2, KIF17, CCDC74B, STX2,
CELF2, APH1B, LHFPL1, ANKRD29, DENND4A, IDUA, ADAMTSL4, FZD8, DCHS1, SLC30A4, SMOC2, PAQR9, RGS22, DAPK2, DISC1, UNC80, OLFML2A, MLH3, CCND3, AP1G2, GOLGA8N, SYN2, FAM47E-STBD1, DMRTA1, LGI1,
WDR72, NFIX, RWDD2A, FAM241A, ANKRD30B, UST, GCFC2, KCNIP1, PCSK9, PGF, SYNDIG1, PKP2, CCL2, CADPS, TBC1D3K, PEX11A, EPDR1, NKAIN3, PPP1R1B, TRIM38, RARG, FABP7, FAM135B, GOLGA8R, MAP3K12,
EXTL3, PRLR, SVEP1, TIMP2, AJAP1, PEX5, ISLR, KRI1, TLL1, PRODH, NBPF10, CCSAP, KLF9, DOCK9, RGPD8, CDHR1, SEPTIN9, CORO2B, ATP1A4, HPGD, WFIKKN2, POTEE, GCLC, HYKK, ENTPD2,
SPTB, GPR37, TREM1, ASB13, PTPRT, TEN1, GLT1D1, GPD1, NUDT13, PLOD1, BTN3A3, PTGER3, DNAH2, TSPOAP1, SLCO1A2, SFXN5, GPD2, TEKT3, FRMPD4, VWA1, SELENON, ADRA2A, NANOS1, TRIM25, PEBP1,
TNR, HPCA, OVCH1, CALM1, ATP11A, PNPO, EML5, ADA2, IVNS1ABP, INMT, ZNF285, SLC40A1, SPRYD3, CHRNB1, ITSN2, TRIM22, KLF4, ANKMY1, MARVELD2, DYNC1I1, LRRC56, CHD6, ENTPD5, ADRA2C, FUT4,
HOPX, TARBP1, CPNE3, LTBR, BEST4, CSMD2, PLD5, LYNX1, PCDHA5, PLPPR4, PDGFC, MAT1A, ENTPD3, KIF20B, C4A, ARHGEF37, STEAP2, TBC1D3I, IAH1, KCNC2, CHMP4C, RNF212, SNCB, MAP1LC3A, KCNT1,
LY6E, CREB5, RYR2, CPNE2, DNAJC15, NUDT19, KIF3B, DSCAML1, RGPD2, SMIM38, SCN4B, NFE2L3, C1R, RHOD, CWH43, ZNF471, SPOCK2, PDGFA, IRAK3, EIF4E3, ARID3C, ACACB, SEPSECS, TCERG1L, SEMA6A,
FUCA2, ZNF594, SVIL, NBPF26, PGAP1, CDK20, TSKU, NHSL3, PCNX2, CSMD3, MAN1A2, ATP2B4, GALNT3, CCDC187, RAB11FIP5, TMEM14A, LEF1, SFRP1, SYNGAP1, NYNRIN, MYO15B, ZNF177, MROH7, OSMR, TRPC5,
SLC22A8, ELL3, GLIPR2, PDE6B, MAN2B1, SHISA6, WDR6, IL33, NMNAT3, HTATIP2, DHX34, UGT2A1, ATAD3C, NRBP2, GSTT2B, SLC43A3, GTF2I, PRRG4, EXO5, SHTN1, APOD, CLN8, RPL9, TMEM108, CCDC33,
STOM, SIRAL2, GFAP, POMZP3, ITGB4, CDKL2, DUS4L-BCAP29, UVRAG, NUTM2B, CDHR3, NPAS2, S100A10, FAM114A1, LYPD6B, BCL11A, MYORG, CACNA2D4, LARGE2, SEPTIN14, ANGPTL4, ZNF761, HRH2, SRR, ALDH1A1, RGL3,
HERC6, HLA-A, DDX3X, IDH3A, TMEM74B, BLVRA, MAP3K21, ATP7B, CD177, GLYATL2, IFI44L, ANKRD18A, COL9A1, SFXN3, LOC102724428, ZNF135, ACOT11, TSHZ2, CNTNAP4, FAM107A, MMACHC, MINDY4, INTS3, GABRE, EOMES,
GTF2IRD2B, GRAMD1C, COL22A1, SYNE2, B3GNT2, FAIM, CEMIP, SLC26A4, DECR1, ZNF835, SETD7, DCAF12L2, GOLGA8B, NIPAL2, GABRA2, SCARB1, SLN, ITM2A, DMRT3, TSPEAR, IQCE, NAAA, RRP7A, SLC30A10, ZFPM2,
CAMK4, VIPR1, CYB5R2, CD164L2, AMELY, VEGFB, CABYR, GLI3, PCDHGC3, AS3MT, RIPPLY3, DCN, DNAH1, BDH1, FAM184B, C3orf70, TTC21A, ENTREP2, GRTP1, EMX1, SNX22, BCAN, CD163, PARP14, NEUROD1,
ATP6V1A, TCP10L, TNFRSF10D, RET, FAM237B, COL1A2, FBLN1, ZNF22, THNSL2, FPGT, KCNAB3, KCNH3, NPIPB2, COL16A1, ZNF154, PRSS51, HEY1, C8orf58, NPIPB5, SIPA1L1, PDPR, LYN, ACSS1, TLR1, TRMT9B,
FOXO6, ZNF572, EMX2, TRAM1L1, SEC31B, OSBP2, TP73, TXNRD3, PPP3CA, RAB26, KIAA0319, BHLHE22, BRD10, RNLS, CEACAM19, CDH13, DMKN, MASP1, TNK1, GPX7, SNTG2, LTBP1, SMN2, SPATA6L, FAR2,
TMBIM1, LACC1, PTGFRN, SLC6A11, COL3A1, RBL2, TBXAS1, PDE4DIP, SLC15A4, NPIPB13, NPNT, RAPGEFL1, LHX2, MYH2, WDR59, MUC19, C1orf232, WNT5B, POTEI, C3orf22, GMDS, ZBED3, NPRL2, INHBB, FLOT2,
LPAR1, GSTM2, RAMP3, MYO10, VSX1, TENM1, COL25A1, KYAT3, C8orf34, NPTX1, HAS3, SEMA3F, GOLGA6L10, RCAN1, IRF6, SEMA4G, GREM1, POLE4, PLAT, PSMB8, LRRC43, FEZF2, NRSN2, GABRG3, SIRT5,
TGFA, SCN5A, SMIM44, SH2D4A, BIVM, ATP5F1E, MICAL2, DUSP5, EPCAM, CACNA1E, SMARCA2, PRELID2, WHRN, ZNF559-ZNF177, NPPA, SCARA3, ZNF283, HVCN1, TMEM132D, IPCEF1, ZNF585B, PLCB1, WNT8B, HLA-C, TSPAN2,
BCL11B, NEUROD6, SOX6, KCNG1, CCDC163, MICA, ZC3H12B, ATL3, ATG16L2, ZNF862, NIPA1, PLEKHG3, SRD5A3, LRRIQ3, ATP2B3, PCDHA12, LIPJ, KAT6B, KCNJ3, S1PR1, PRKCQ, PLIN2, WIF1, FAM90A24, POLN,
LITAF, INTU, IGF1, ZNF148, BLOC1S6, MAOA, CCDC125, DACT2, DDX60L, LANCL3, ANGPTL1, SYNPO, PKP4, ZDHHC11, CNRIP1, SH2B1, MYCBPAP, FAM240C, ADGB, EGLN3, CACNA1C, HIF3A, PRG2, STX11, PFKM,
BICDL1, CDK18, FAT2, B4GALNT3, TYSND1, TLCD3A, CCDC91, TMEM120B, TRAK2, ZC3HAV1, VGLL3, PLEKHG5, PCDHAC1, PPP1R9A, COBLL1, LAYN, ARHGEF4, WASHC2C, LIMD1, PNPLA2, SCIN, TTLL7, ZNF185, HDAC9, AKT2,
HSBP1L1, CPLX3, CALN1, ATP1B2, ZNF850, CHRM1, ATG9B, MYH7, GNB3, COX6B2, OPRD1, SHC3, LRRC37A3, EFHB, IQSEC2, IGSF1, TIFA, CCDC9B, PCDHB1, ZNF439, S100A1, NPVF, TNRC6A, SPINT1, ZNF736,
PLXND1, PHF11, FRRS1L, EVC, TFEC, MARCHF4, PHKA1, GCNT1, PIK3CB, PPP2R3B, PCDHB16, POU2AF1, EGR1, ABCC5, SLC12A8, SLITRK2, SLC13A5, OPRK1, FHIP2B, PLA2G6, LPGAT1, STX17, FOXRED2, CACNG5, ZNF667,
SLC5A12, CHST11, SCGB3A1, FYCO1, SATB2, P4HTM, CPNE5, ZNF844, ZDHHC23, NFIB, PXDN, SLCO1B3, PARD3B, PXMP4, PSME1, SOX9, LGALS8, ADCY2, SCGB1D2, MORN3, LMNTD2, CYP2E1, TSPO, SLC29A2, MFAP4,
CLIP4, CDK10, NPTXR, NCR3LG1, VN1R1, LCN9, LHX4, TMCO4, KCNQ4, CA12, TPM2, CRYM, C1orf216, STUM, CSRP1, SPMIP5, RETREG1, LRTM2, PDE8B, EFNA1, FA2H, CPE, STOX1, PAG1, RGS9BP,
FBXW2, PSMC6, ACADL, GRAMD2A, IER3, SFTPD, APOBEC3B, TMEM94, NPY, DMRTA2, TMEM38A, ZNF605, ZNF559, GOLGA8A, DAAM2, SLC12A4, C1orf115, OS9, B3GALNT1, KCNA5, RAD9A, USP6, SLCO2A1, VWA7, IFI44,
PPP3CC, NTSR1, ZFP28, POTEF, RHBDF2, RASGRP1, PLAAT1, S1PR3, EZR, SHISA2, COL12A1, PCNX1, FBN3, ACADSB, DAND5, PLCE1, ARPIN-AP3S2, SRGAP2, RAB11FIP2, ESRP2, GPM6A, FECH, NOXA1, ANKRD45, ACOT9,
NEUROG2, SLFN13, CX3CL1, RNASEH2B, PRKCA, PIEZO2, LCAT, SLC13A3, DHX58, SFT2D2, FUT1, FAM90A11, CAMKV, RELN, SCCPDH, MT3, C11orf87, SLC17A7, HLA-DRB1, ETV5, CD99, SYNDIG1L, CCDC74A, NRG3, ITGA2,
BICD1, DKK3, ERICH5, KCNA6, OXCT1, CCDC57, C3orf62, KCTD6, ASAH2B, CAPN1, PROKR2, SSX4B, OTOF, MMP11, CMBL, PLEKHH2, RNF43, DNAH6, RIPOR1, CPEB2, PCDHB15, ADAM12, DYNLT3, PARP12, H2AJ,
THSD1, PCDHGA5, OR5M8, RNF103, PITPNA, DPP6, DENND6B, ARHGEF5, DNAAF19, TRAF1, TUSC1, CRACDL, SUSD1, INPP5D, STRIP2, ZFP92, RORA, TAF1C, PTCHD1, ZNF525, OBSCN, GPR158, SLC22A3, CYTL1, KCNK9,
CARMIL1, PGCKA1, EYA3, TAB3, R3HDM2, DPY19L2, PDE1A, POU2F3, RASGEF1A, PTPMT1, GRM1, AMIGO2, PTCHD4, CAB39L, ZNF568, AP1M2, CRHR2, BMAL1, PCDHA9, PXMP2, POU2AF3, SULT1C4, ARHGAP44, ZNF596, NPIPB15,
ZNF676, MANSC1, LXN, ZNF354C, CMTM4, NBPF8, STXBP6, CES1, PALD1, MAP4K5, COL15A1, ADARB1, TCF7L2, POU5F1, MPV17L, SUN1, MTMR11, FAM90A1, EDA, MOV10, SH3GL2, ACTR3B, FOS, ZNF436, RGS10,
TMEM125, TFAP2C, PHYKPL, ATP1A2, PER3, DNAH14, KDF1, CHCHD2, ZNF248, EPHA4, LRRC3B, FN3K, PCOLCE2, REC8, GABRA4, PFKP, NCOA1, CES4A, JPH1, CLSTN1, TMEM131, MRPS25, F2RL1, TMEM150C, AP5B1,
TNFRSF25, RGPD1, TRIM17, CLMB, XK, GUCY1A1, KCNQ5

Set: GSE210682 2 V 1 METHADONE HUMAN
Study: GSE210682
